Cell-essential genes in Panc 02.03
Homo sapiens, BioGRID ORCS

To identify gene hits at an FDR < 0.05, ORCS estimated FDRs for the CERES Avana dataset using customized gold-standard positive and negative sets of genes. The custom positive set included genes essential in at least 90% of cell lines in both the CERES Avana dataset (PMID:29083409) and the 10 lines included in Bertomeu et al. (PMID:29038160). The custom negative set included genes essential in zero cell lines from one of the two datasets and in <=10% of the other dataset.

Cells: Panc 02.03 (Cancer Cell Line)
Setup: Timecourse, 21 Days
Phenotype: cell proliferation
Library: Avana (CRISPRn, knockout, Cas9)
Format: Pool, negative selection
Genes scored: 17670
Analysis: CERES
Hit criterion: Score.2 (FDR) < 0.05
Study: Meyers RM (2017), PMID 29083409

Hits (1760):
RAN, POLR2L, PHF5A, SS18L2, SMU1, PSMB3, LSM2, PAFAH1B1, POLR3A, PSMA3, SARS1, PSMA6, BUB3, EIF2S1, PSMB6, YRDC, CDC16, RNGTT, CDK1, RPL37, YARS1, MAK16, POLR1C, SNRPF, SNRNP200,
ANKLE2, VCP, PSMD14, CCT3, DONSON, RPL23, TARS1, DYNLRB1, MMS22L, SNRPD1, EEF2, PSMD7, RPA1, DPAGT1, PRPF8, RPL12, EIF3A, PSMD6, RUVBL1, ESPL1, GINS2, ALG11, POLR3B, KARS1, FARSB,
PSMB5, POLR3H, HAUS1, RBM22, XPO1, POLR2A, SPC24, CDC123, KIF11, TBC1D3C, PFDN2, NARS1, PRPF19, BUD31, WDR82, CDCA8, MYC, WEE1, DTYMK, DBR1, NEDD1, ETF1, RPAIN, TXNL4A, CENPW,
RPS20, KPNB1, PSMA7, TSR1, TOP2A, TRNT1, HNRNPK, DDB1, SMC2, CHAF1B, XRCC6, PSMA2, POLR2E, PSMB4, VPS25, PPWD1, SNRPE, SF3B5, AURKB, SEC13, PSMA1, RPL11, SNU13, XAB2, NEDD8,
RRM2, RPS11, SF3B4, CDK7, PUF60, AIRIM, CENPN, MED11, MED8, POLR2I, RPL18, TUBGCP2, UTP4, RPL4, CDC45, PDRG1, SOD1, RPL27, DUT, RUVBL2, WDR43, PSMA5, CARS1, SFPQ, CDC5L,
INTS9, PELP1, KIF18A, NCAPG, UTP15, COPA, VARS1, SF1, MASTL, BRF2, POLD3, U2AF1, KRAS, ZMAT2, GUK1, ECD, RCC1, PCNA, SF3A2, SNRPA1, PSMD4, METTL16, SBDS, RPL9, POLR2J,
DTL, RPL8, HMGCS1, PSMD13, DNAJC17, CDC7, URB1, RPS6, POLE, RFC3, COPS6, RPS16, TIMELESS, SNRPB, RABGGTB, DDX49, TRMT112, NACA, SDE2, CDC23, NCAPH2, MTBP, TBCB, ALDOA, TBC1D3H,
SNRPD2, CKAP5, SF3B3, ATP2A2, RPL10A, INTS11, COPB2, NUF2, NUP93, RPL14, LTO1, AARS1, RPL32, QARS1, PSMA4, PLK1, NIP7, RPS29, RACK1, CTCF, PRIM1, PRC1, POP5, TRAPPC1, INTS3,
OSGEP, DDX56, TONSL, CDC27, BUD23, PRPF6, MIS18A, SF3A1, U2AF2, GGPS1, RPL7, SNAPC1, MTREX, LYRM4, CNOT3, DHDDS, GPN1, SPOUT1, CCT4, THOC7, RFC2, UBL5, PSMG4, HAUS5, ATP6V1A,
DHX37, NUDT21, LUC7L3, PRPF31, ATP6V0C, POLR3K, POLE2, ARL2, FBL, MED4, RPL19, SRSF3, DYNC1H1, TPX2, SNRPC, MARS1, THAP1, TCP1, POLR2B, FAU, NUP133, SRSF2, IARS1, SAE1, EXOSC8,
TICRR, ATP1A1, COPS3, SRP54, NDC80, PRELID1, RPLP0, COPS5, ATP6V1G1, RRM1, PSMB2, CDC20, NUS1, ARIH1, RBM8A, SUPT6H, ZPR1, NCBP2, PPP2R1A, GPN2, CHERP, CCNA2, EIF3G, EIF1AD, CIAO3,
SNRNP25, BUB1B, DHX33, GINS1, RACGAP1, RNPC3, CLNS1A, WBP11, GEMIN5, PRPF38B, NOP58, HSPA5, LRR1, CRCP, SACM1L, NCBP1, UBE2M, PFDN6, CENPK, ZNHIT2, FBXO5, RPL5, TRRAP, ANAPC11, RBM39,
AFG2B, RPS9, CCND1, HSPA9, HYOU1, RBM25, SAP18, MDN1, MED30, BRIX1, USPL1, HNRNPH1, SBNO1, NSF, SF3B1, RPS18, POLR1A, RABGGTA, CPSF1, CHEK1, GSPT1, ECT2, PCBP2, POLR3F, RRP12,
SRBD1, RPS19, DYNC1I2, TUBB, BYSL, DDX55, NFS1, WDR18, LSM8, KIF23, MED1, RPL17, RPS15A, EIF5, TINF2, ELL, SNAPC3, CSNK2B, CWC22, COPB1, PSMC3, DDX41, ATP6V1F, LSM3, SNW1,
TTC27, SRSF7, CDK9, NAA50, RPLP2, GTF2A2, SEC61A1, TAF6, NOP56, CFLAR, DDX54, RPP14, PCBP1, ERH, RPP40, YJU2, SGO1, CHD4, MCM7, EIF3I, TRAPPC3, PDCD11, POLR2C, UBR4, NAE1,
EIF4A1, RSL24D1, BIRC5, BORA, EIF3CL, ISCU, RPP21, PPP1R10, RPL3, TLN1, SLC39A7, MCM2, TOP3A, MVK, CHMP6, RAD51, TANGO6, SENP6, RPS25, GAPDH, RBM14, GTPBP4, CFAP298, TUBG1, IK,
PRMT5, RPAP1, RPS13, NOL10, NAA15, WARS1, ANAPC2, RBBP5, ISY1, POLR2G, SSU72, DHX15, PMF1, USP5, PPP2CA, NOL6, RPL31, PSMG3, RPS28, UBTF, SF3B2, CPSF3, CTPS1, CRNKL1, CRKL,
PRMT1, CPSF4, SNAPC5, DDX47, H3C15, DDX10, RAE1, CLP1, RPL7A, ALG2, RPL18A, ZMAT5, CSE1L, THOC5, CENATAC, SPC25, RPA3, COPE, HARS1, WNK1, GTF3A, SMC3, POLR2D, HAUS6, GTF2B,
EMC3, RFT1, PKMYT1, POLD1, TUT1, EIF2B3, YKT6, EIF4A3, DHX8, NUP43, RPL24, SYS1, CIAO1, PRPF38A, ANAPC4, SRP14, GPN3, NOP2, NCAPD3, RMP64, SLU7, RPS12, CCT2, IMP4, MED9,
MCM4, PHB2, TBCA, UFD1, ATP6V1B2, SMG6, RPS24, DAD1, TXN, PPP4C, SART3, PAK1IP1, RPL13, CTDP1, NRF1, LSM7, ARMC7, KANSL3, TRAPPC8, NIFK, MCM5, UPF1, RPS8, UBA3, SNRPG,
WDR55, VPS28, WDR74, ATP6V0B, INCENP, RPL27A, RPL35, XRN2, OR4F4, RPF2, NRBP1, DCTN6, CHMP2A, SNRNP35, FCF1, FOXD4, ACTL6A, WDHD1, SF3A3, PSMD3, RPA2, RPN1, NOC3L, PIK3C3, TRAPPC11,
EPRS1, TRIAP1, CMTR1, NAPA, PCF11, NUP85, CCT5, NUTF2, RNMT, MED26, NMD3, UTP20, ZNF830, ELP5, PDAP1, NDE1, COPZ1, ARCN1, PSMD1, CNIH4, PWP2, HSPE1, WDR12, RFC5, UPF2,
RBM17, SON, PKM, EIF3B, SNRNP27, SUPT5H, IPO13, INTS1, NOC4L, INTS4, NDOR1, RPS27A, DDX23, CAPZB, RSL1D1, PAM16, PCID2, TUBGCP3, RPS3, POLR1E, CCNB1, NCAPG2, JAZF1, RIOK1, WDR75,
PMPCB, ST20-MTHFS, PRELID3B, TNPO3, POLR1B, WDR5, NCAPD2, CDT1, EXOSC2, HINFP, IPO11, CDCA5, NOL9, CIAO2B, YPEL5, ARHGEF7, PSMD11, SNAPC2, ALG14, ILF2, PRPF3, ACTR2, NUP88, EXOSC4, SYMPK,
SHQ1, SEH1L, UBA2, GINS4, NUP214, ELP6, CHCHD4, ILF3, ACTR8, ABCE1, THOC1, KCMF1, TUBGCP4, ANAPC15, NUP160, TAF1C, RPL37A, DCTN2, PPA1, SASS6, KIN, MIS18BP1, SNRNP70, AURKA, DCTN5,
TRAPPC4, BRD4, NXF1, NUP205, EXOSC6, NVL, ALG1, PPP1R7, RBM19, ESS2, HDAC3, TUBB4B, SSRP1, NOB1, GNL2, SUPT16H, VHL, IMP3, PHAX, PSMC6, PPIL4, DDOST, SRP72, CCNH, GINS3,
PPP1R2, GTF2E1, USP36, TRPM7, UBE2L3, NUP62, SKA3, NPLOC4, PTPN23, TIMM10, CLTC, METTL14, TMA16, CACTIN, HNRNPC, PLK4, CDK2, PMPCA, H2BC11, EXOSC5, RPS17, RBM48, TOP1, PRPF4, U2SURP,
URI1, EIF2B2, IPO9, TAMM41, DBF4, RAB10, PPAN, EIF2B1, CSTF1, CPSF2, PHB1, COPS4, EEF1A1, UBE2I, KRR1, NOP10, MMS19, OSTC, DHX16, ADSL, ABCF1, WDR3, RANGAP1, NCKAP1, UBE2N,
TMED7, GMNN, ACO2, YJU2B, PFDN1, EXOC3, MED6, SMNDC1, RPF1, POLR2F, SCFD1, TTK, RPP30, GTF2E2, SRRM1, PSMC5, ELAC2, GMPPB, HJURP, CHMP5, ELOB, PABPN1, EXOSC10, TPR, CCDC174,
EBNA1BP2, DIS3, SMARCB1, NELFB, PSMC1, SUGP1, PSMG2, YARS2, TOMM40, TBCC, CDIPT, UQCRH, CDC6, EFTUD2, RRN3, CUL1, MED22, WDR77, HNRNPL, MAU2, POTEG, RIC1, RRS1, FNTB, PSMC2,
SUPV3L1, DCTN3, SLC7A6OS, HEATR1, TUBGCP6, ATP6V1E1, POLR2K, NSA2, MED17, NAT10, RPL23A, KRI1, TARDBP, ANAPC5, ANKRD20A2P, DDX42, LONP1, PSMD2, CUL2, FLII, CENPA, RPL36, DDX51, TTI1, DARS1,
RCL1, TUBGCP5, PPIL2, CIAPIN1, GTF2H4, SMG1, POLR3D, TOMM22, BMS1, ERCC2, ARGLU1, NOL12, MYBBP1A, ROMO1, CHORDC1, EP400, HNRNPM, AHCTF1, CENPT, GRWD1, ATRIP, RPS14, GEMIN4, BANP, AGAP6,
UFM1, CMPK1, MCM3, SAP30BP, LETM1, MFAP1, DDX24, DMAP1, FAM86B1, GJA3, RAD21, LARS1, POLA2, PABPC1, PGD, GEMIN6, PSMB1, MVD, DNAAF10, RNF4, TSPYL5, NRDE2, RBM28, SRSF1, GARS1,
MNAT1, AQR, WDR7, COPS8, BANF1, NLE1, PPP1R8, PAXBP1, RPL15, EIF3D, UTP3, HMGCR, CHAF1A, CCT8, SMG5, EFL1, OTOP1, ZBTB35, NUP155, ESF1, PWP1, FGF10, MAT2A, CDC37, SRP68,
NSMCE1, RPS5, GBF1, RPE, OIP5, SPCS2, TTI2, RBBP4, PDCD2, CDC40, VPS13D, LSM6, MAD2L2, SOX9, MCM3AP, EIF5A, AHCY, IARS2, DDX27, THOC3, SNUPN, NUDC, DHPS, GPS1, TPRKB,
WDR26, SMC4, BRF1, TMEM258, NSMCE3, NAPG, MCM6, TIPIN, NOP14, ZNG1B, ICE1, IFITM2, MED20, AQP7, RBMXL1, PTPA, POLR2H, NUP107, RPL26, FAF2, STX5, RGPD6, EIF3E, CEP131, IFITM3,
NOP16, MTOR, DDX11, PSMB7, ANAPC1, MAGOH, EXOSC3, RPS23, MYO1H, EIF6, NFYB, TRAPPC5, CRIPTO, PREB, TUBA1C, RPS15, HAUS4, KLC2, MZT1, AFG2A, TBCD, MED10, HNRNPU, MAD2L1, EEF2KMT,
EIF4B, CYCS, GRPEL1, FAM25G, AFG3L2, PSMG1, SFSWAP, POLR3E, E2F1, RNPS1, ZBTB11, POLR3C, GNL3, RPS3A, HAMP, SETD1A, MRTO4, GRB2, KLF5, RAC1, PAF1, TERF2, NFYC, KRABD5, MED18,
MRPS21, BCAR1, TSEN2, VIRMA, IPO7, TRAIP, TAF5, SYF2, SEC61G, NXT1, TICAM2, EWSR1, BCL2L1, EMC7, RAB6A, BOP1, ATP6V1D, ATF4, RRP15, PLA2G10, GTF3C6, ELP1, SNAPC4, TFDP1, FOSL1,
KAT8, ZNF492, CCAR1, H2BC13, XRCC5, PI4KA, SKA1, STX4, RPLP1, PGS1, ZC3H8, TTC4, CTNNBL1, UAP1, H2BC14, RPL38, TPI1, ELP3, SEM1, CCNK, SUGT1, SLC2A1, ORC6, VPS41, CENPH,
WTAP, EXOSC7, LCE1C, GMPS, NAA25, DSN1, PRPF40A, SNIP1, RPL6, CSTF3, PDCD6, RPAP2, INTS7, SLC7A5, OR7A17, CCT6A, ZCRB1, CHMP4B, INS, TOE1, YEATS4, EIF2B4, PPP1CA, CINP, WDR46,
TSG101, MIS12, DDX18, INTS5, PPIE, DPH3, TTC1, HMGB1, C19orf53, POLR1H, FEN1, HSPD1, AKIRIN2, CDC73, MEPCE, RPS2, WDR70, RPL36AL, LSM4, RPSA, UBAP1, TARS2, EMC1, GFPT1, FARSA,
SCD, BAP1, EEF1B2, KIF14, SNF8, CHMP7, URM1, SNRNP40, GGTLC2, TAF7, BCLAF1, FBXW11, STIL, ARPC4, ATP6V1C1, STRAP, LTV1, PFDN5, DNM1L, SKP1, HSPE1-MOB4, EIF4E, TEDC1, MPHOSPH10, CDK11A,
EEF1G, MOCS3, HAUS8, AK6, RTF2, HMGN2, DDX20, SPCS3, FMC1-LUC7L2, RPAP3, RPL17-C18orf32, PSMD8, PPP6C, PPP4R2, ZFR, C9orf78, TIMM44, GTF2F2, RPN2, PTP4A2, ZNF676, TXNL4B, EIF3M, INTS6, SF3B6,
PPP1R11, CDC25B, ACTR1A, CHCHD1, ASPM, STXBP3, DDX59, RBX1, NAA20, ZC3H18, SKP2, LSM5, CCDC86, MED7, USP8, ALG1L1P, MYH9, TSEN54, TADA3, MSTO1, PRRC2A, ATP5MF, POLR1F, INTS8, LENG8,
PPP1R12A, PPARGC1B, HAUS3, KRTAP5-7, TOPBP1, TBL3, CAP1, FADD, WBP1L, DR1, RAF1, SART1, UBIAD1, UTP18, OR1D2, POP1, XRN1, POLD2, SAMM50, ADAR, CEBPZ, SNRPB2, CNOT2, FIP1L1, PRKRA,
MYBL2, TERF1, NUBP1, PTPN11, MEN1, UBC, RBBP8, XPO5, ANLN, HYPK, GLMN, SDAD1, ZNG1C, AGAP5, SNRNP48, PSMD12, DPY19L2, GTF3C2, NOL7, CAND1, ENO1, COPG1, UROD, MTPAP, ATR,
CPSF6, SETD2, METTL3, KTI12, NPAT, ZNF253, COASY, KAT5, GOLGA6A, AAMP, TUBB8, ZNF207, RIOK2, RARS1, CXXC1, SGF29, VPS51, CEP192, NCAPH, NUP98, PLRG1, PGAM1, RPL7L1, NOL8, KDM2A,
PSMC4, TAF1B, H2BC4, RBBP6, SDHAF2, TPT1, EAF1, MED25, RBAK-RBAKDN, PHF12, SMN2, SNRPD3, PPIL1, RRP1, DNAJC8, SNAP23, TNNT2, USP37, TP53RK, SRSF10, GSTT2B, DDX21, SPTLC1, TAF6L, DNAJC9,
SPATA31A6, PPIH, UBE2C, NOC2L, TIMM23, LSM10, SPRTN, RBM42, HIRA, MED21, ACTR6, DDX6, E2F6, PES1, CENPC, POU5F1B, RPS7, ANKRD49, RMI1, TBL1XR1, CDC42, METAP1, SEC16A, NUP54, TRNAU1AP,
UBR5, TIMM13, RPL34, VRK1, NAA35, DDX39B, KNL1, DCTN4, STX18, NPIPA1, CWF19L2, TM2D2, STRIP1, 729574, BRPF1, BRAT1, ADAT2, DOLK, ZNF217, VPS4B, RTCB, SINHCAF, URB2, SPDL1, CLSPN,
LSM11, MTRNR2L1, ARRB1, TUBE1, ZNF574, TELO2, SLC35G6, MRPL21, IMPDH2, OR1J1, VMA22, CTAGE9, WWTR1, USP39, SMC6, EIF3F, NBPF3, RPS27, NOTCH2NLA, YEATS2, GAK, FAM133B, GTF3C5, SIN3A, SRSF11,
RNF20, ARF4, PGM3, SLC25A10, LSG1, YBX1, SLC16A5, NUP35, TBCE, NIPBL, MRPL33, MED23, SLC9B1, COPS2, PNN, THG1L, CHLSN, NOP9, ZNF506, CTBP2, GTF2H3, PRPF39, NUP153, NUP58, NUMA1,
ZBTB17, DENR, TRIT1, ZNF559, GEMIN7, PDE4DIP, SRP19, NHP2, RARS2, H3C13, UBA52, BDP1, MED24, OR5K2, RPL28, E4F1, FAM32A, DLG1, MED31, RTTN, SOX10, GOLGA8K, SARNP, GTF2H1, REV3L,
CFAP20, CPNE7, EIF2B5, GLE1, RAD17, JUNB, METAP2, EIF1, SRP9, MFN2, ACIN1, CYFIP1, NKAPD1, NPM1, ZNF816-ZNF321P, BAK1, UBE2H, ARPC3, BRCA2, ZNHIT3, ICE2, SLC7A1, BCAS2, CTU2, INTS13,
VPS18, HEMK2, GALP, SHOC2, FBXO42, BUB1, CCDC59, PPIA, NOL11, PRAMEF17, RPS19BP1, TSC2, ACTR10, SLC4A5, VMP1, DDX19B, DOCK5, SEC63, ZNHIT6, ATP6V1H, TEF, RNF14, PNPT1, BRK1, TGS1,
GOLGA6L6, RXRA, LRRC37A3, YAE1, NUCLEOLIN, LINC03124, ZNF24, OLFML3, PTCD3, STON1-GTF2A1L, KPNA6, TCOF1, FBLIM1, TM2D3, GNPNAT1, ACOT12, RTF1, PYROXD1, KRT10, USH1G, SDHC, CNN2, MRGBP, CIT, RRP9,
WDR25, DNAJC11, IYD, LRRC15, SDHD, LCMT1, VEZT, PC, GNB1L, CXCL14, SRSF6, CPAP, EPN3, NDUFAB1, DLG5, TEX10, ZNF468, EIF2S2, GOSR2, TSEN34, EXOC5, INTS14, SREBF1, SLC22A25, RAB7A,
KANSL2, ID1, CTC1, DYNC1LI2, SPDYE2, INTS15, BHMT2, THAP11, DRG1, UTP25, KIF20A, TBC1D3B, MTRNR2L8, GABPA, RSRC2, ISG20L2, ORC1, EIF4G1, LIN52, PIK3R4, CWC27, OGDH, STXBP1, HSF1, MKRN1,
TM2D1, H2AC20, CEP152, RUMY2, TMX2, MST1, ELP2, WSCD2, DRAP1, TKT, IFT70A, SCAP, NPHS1, SLC39A10, SDC1, NOP53, OGFR, FRG2, ANKRD11, NBEAL1, CD2BP2, XRCC3, PNISR, H3-3A, PSME1,
CHMP1A, TRMT5, DHFR, ARGFX, DNM2, ADNP, PFN1, UTP11, GTF2A1, NOS1AP, TIMCC, H2BC6, H2BC3, CRLS1, EIF3H, CFD, ACTR1B, KRTAP9-4, AP2M1, C1QTNF4, ORC4, NUDT4, MED19, CDC26, CBLN1,
EFR3A, TYMS, AIP, GAR1, RABIF, SURF6, MED28, LMAN2, CHGA, ORC5, ZNF284, CPAMD8, MAEA, PRKRIP1, SPATA31G1, MOG, OR4F21, VPS72, POLRMT, NSMCE2, CBX1, SRPRB, PPP1R15B, SRCAP, TADA1,
DDX19A, SULT1E1, PYM1, LSP1, ITGB1, TFRC, BTBD9, CCDC144NL, DNAJB6, GOLGA8N, ZFP69B, DDX5, SUPT3H, SLC39A5, PPY, HLA-C, GTF2H2C, VMA12, WBP4, CDK6, UBA5, NUBP2, SUMO2, TBP, EDC4,
ELOVL1, TMEM184A, TMSB10, CEP85, RPP38, POT1, KRTAP4-2, ASH2L, WDR73, RPL41, ARFRP1, USF2, DDA1, CFDP1, ZBTB7A, UBE2D3, CYP2A13, NUDCD3, DDX46, SET, ZNF687, OR1E2, BCL9, CEBPB, NOM1,
MAST3, HMGA1, ZNF74, YY1, ZFP90, AP2S1, MCMBP, RPTOR, MARS2, GTF3C4, CHMP3, STAT5A, LIN54, SPDYE1, NOPCHAP1, GFER, EXOC7, POP4, TOMM20, EXOSC1, MRPL27, GTF3C1, NUCB1, TEDC2, MANF,
RCC1L, ZCCHC9, COG3, NPB, DYNLL1, ATP10B, CFL1, SMC5, KCNJ4, PFDN4, NDUFS5, NELFE, PCNX3, SEZ6L, PEDS1-UBE2V1, ERCC3, PPRC1, OR2T3, ETFB, H2AC12, ING3, SLC25A3, TEN1, TCERG1, DHX9,
RAD51D, ZNF254, ZNF442, CENPS, NPEPPS, COX17, NRBF2, LTBP3, TADA2B, OR8D1, DCTN1, FOXM1, DPPA5, RNF8, DICER1, PPME1, DRICH1, TMEM130, UBQLN4, PDCD7, OR7A10, SUPT20H, ARID3A, UBXN4, MCRS1,
RTEL1, PRP4K, DDX52, PNKP, RAC3, TPP2, TUBA3D, GCN1, FDXR, COX7C, TMEM240, MRPS27, MYADM, NAA40, CHTOP, ZFP36L1, DDTL, QRICH1, DSCR4, ZDHHC17, DPPA3, NOLC1, TMED8, ERVW-1, WAC,
CWC25, LST1, SRRT, DNAJA3, VPS37A, TM7SF2, DHFR2, GAB1, ZNF14, ANAPC10, OTX1, ACTL7A, TAF10, STRN, PPM1E, AMER2, TMEM132A, HECTD1, GET3, LRRC37B, ABHD17A, JMJD6, FOXD4L6, NSMCE4A, RFFL,
PPAT, TEPSIN, RFC4, TEAD1, CDK4, YJEFN3, NBPF15, PIK3CA, STIMATE-MUSTN1, RNF123, PPP1CB, ARPC2, TREML2, MRPL10, IRS2, RAD51C, NKX2-5, AHCYL1, RIPK3, CDRT15P3, CTR9, GRAMD1A, MRPL57, OR6F1, SRPRA,
CCNC, VPS33A, FERMT1, SLC4A7, MBTD1, WDR1, SLAIN2, SUN5, TAF2, GPHRA
